Set: CPC006 HCC515 24H-l-690,488-10.0
Species: Homo sapiens
Database: Enrichr library LINCS L1000 Chem Pert
Set type: genes differentially expressed after treatment with a drug or compound
Resource: https://clue.io/

Up-regulated or higher (72):
- ABCB6 (ATP binding cassette subfamily B member 6 (LAN blood group))
- ABHD2 (abhydrolase domain containing 2, acylglycerol lipase)
- ACP1 (acid phosphatase 1)
- ADCY9 (adenylate cyclase 9)
- ADCYAP1 (adenylate cyclase activating polypeptide 1)
- ADRA1A (adrenoceptor alpha 1A)
- AOX1 (aldehyde oxidase 1)
- ARHGEF3 (Rho guanine nucleotide exchange factor 3)
- ASRGL1 (asparaginase and isoaspartyl peptidase 1)
- ATP11B (ATPase phospholipid transporting 11B (putative))
- AURKB (aurora kinase B)
- BCL7C (BAF chromatin remodeling complex subunit BCL7C)
- BTBD2 (BTB domain containing 2)
- BTF3P11 (basic transcription factor 3 pseudogene 11)
- C5 (complement C5)
- CASP6 (caspase 6)
- CBLL1 (Cbl proto-oncogene like 1)
- CCDC144A (coiled-coil domain containing 144A)
- CCND2 (cyclin D2)
- CEP104 (centrosomal protein 104)
- CEP76 (centrosomal protein 76)
- CFAP68 (cilia and flagella associated protein 68)
- CFH (complement factor H)
- CLSTN3 (calsyntenin 3)
- CORIN (corin, serine peptidase)
- CPD (carboxypeptidase D)
- CPSF7 (cleavage and polyadenylation specific factor 7)
- CRTAP (cartilage associated protein)
- CYP1A2 (cytochrome P450 family 1 subfamily A member 2)
- DNAJA2 (DnaJ heat shock protein family (Hsp40) member A2)
- DNAJB1 (DnaJ heat shock protein family (Hsp40) member B1)
- DPM2 (dolichyl-phosphate mannosyltransferase subunit 2, regulatory)
- EEF1E1 (eukaryotic translation elongation factor 1 epsilon 1)
- EI24 (EI24 autophagy associated transmembrane protein)
- ETF1 (eukaryotic translation termination factor 1)
- FERMT2 (FERM domain containing kindlin 2)
- FSCN1 (fascin actin-bundling protein 1)
- H2BC4 (H2B clustered histone 4)
- HAUS5 (HAUS augmin like complex subunit 5)
- HIGD2A (HIG1 hypoxia inducible domain family member 2A)
- HLF (HLF transcription factor, PAR bZIP family member)
- HRH3 (histamine receptor H3)
- HTR5A (5-hydroxytryptamine receptor 5A)
- HUS1 (HUS1 checkpoint clamp component)
- IAPP (islet amyloid polypeptide)
- IL16 (interleukin 16)
- INF2 (inverted formin 2)
- ITGA1 (integrin subunit alpha 1)
- ITGA10 (integrin subunit alpha 10)
- KCNMA1 (potassium calcium-activated channel subfamily M alpha 1)
- LAP3 (leucine aminopeptidase 3)
- MTCL2 (microtubule crosslinking factor 2)
- NPM1 (nucleophosmin 1)
- NPM3 (nucleophosmin/nucleoplasmin 3)
- PCSK2 (proprotein convertase subtilisin/kexin type 2)
- PKP3 (plakophilin 3)
- PLCE1 (phospholipase C epsilon 1)
- PLPBP (pyridoxal phosphate binding protein)
- PLS1 (plastin 1)
- PNP (purine nucleoside phosphorylase)
- RAD50 (RAD50 double strand break repair protein)
- RAP1GAP (RAP1 GTPase activating protein)
- RPAIN (RPA interacting protein)
- RPL28 (ribosomal protein L28)
- SDHAF3 (succinate dehydrogenase complex assembly factor 3)
- SEC23A (SEC23 homolog A, COPII component)
- TAF1A (TATA-box binding protein associated factor, RNA polymerase I subunit A)
- TBC1D31 (TBC1 domain family member 31)
- TPM1 (tropomyosin 1)
- TRIM13 (tripartite motif containing 13)
- WIPF2 (WAS/WASL interacting protein family member 2)
- ZNF329 (zinc finger protein 329)

Down-regulated or lower (77):
ACRV1, ADAMTS9, ADAR, ADCK2, ADCY2, ADCY3, ADGRA2, ADGRE3, AFF1, AICDA, AKR1C1, ALDH3A2, AMD1, ANKRD12, ANKRD2, AOAH, APOA1, ARL1, ATP2C1, ATP5F1D, ATP6V1D, BICD2, BIN1, BIN3, CACYBP,
CAD, CADM4, CALR, CALY, CARMIL1, CASKIN2, CCNK, CD81, CLN3, CLTCL1, CNOT4, COL11A2, CPNE6, DDX19A, DLEC1, DNAJC1, DRAM1, EED, EIF4EBP1, EP300, EPB41L1, ESRRA, FAM13A, FOLH1, GABRG2,
GFAP, GNB5, GPRASP3, GUCY1A2, H2AC4, IGF1R, IL1B, KCND3, KIF14, KRIT1, METTL4, NOC2L, NPR2, PIGB, PLA2G15, PPWD1, PSMG1, PTK2B, PTPRC, RPAP1, SACK1E, SATB1, SH3BP5, SLC37A4, SMC4,
TFAP2A, TRAM2
